Set: vincamine-3976
Species: Homo sapiens
Database: Harmonizome dataset CMAP Signatures of Differentially Expressed Genes for Small Molecules
Set type: small molecule perturbation
Association: gene-small molecule associations by differential expression of gene following small molecule perturbation
Measurement: gene expression by microarray

Increased expression (100):
SBNO2, JAM2, GAP43, MPZ, SCN11A, EGR4, FZD9, SFTPB, PPARD, C11orf16, RNASE2, ERICH1, EXPH5, POU5F1B, MST1R, KRT23, VCAN, NAG18, CCRL2, GNAO1, TBC1D2, MBD2, PPP1R1A, BHMT, HECW1,
RHAG, DCT, ZNF235, CD248, PCDHB11, SIRPB1, OLIG2, ZNF280B, PLEKHF1, IGFBP7, CHI3L1, ATG10, KCNMA1, MNDA, TRIM10, CCR5, FUT7, POLL, NUP88, GK2, ROBO4, UBXN1, ANO1, RPL35A, TNKS,
PHLDB1, TRAPPC9, UBA6, IFNA10, CACNA1G, PLA2G5, HRH4, CLTA, TESPA1, PCDHGA10, NCR3, KLK8, PPP2R5B, THSD4, ART1, F13B, PKNOX2, CACNG1, GPR183, LAMB4, COL6A3, FLJ11292, HSPB6, ARHGEF38, TJAP1,
SORBS2, PRKY, HERC2P3, RPL7, MYBPC3, DNM2, KCNJ8, NUDT11, AKR1C2, AMT, ST8SIA3, TNNT3, NTF3, F2RL2, SLC7A7, TAS2R4, CYP27A1, ZNF280A, CYP2B7P, HIF3A, PBXIP1, CAMK2B, TESMIN, SRD5A2, RUNDC3A

Decreased expression (95):
A1CF, ACSBG2, ADAMTS13, AHNAK2, AIRE, ANKRD2, AP1S1, ARC, ASIC1, BET1L, BMP4, BRINP2, C8orf44, CATSPERZ, CDK18, CDK3, CDKN2D, CMKLR2, CNTFR, CNTN1, CPEB3, CRTC1, CST6, CTRL, DBF4B,
DCBLD2, DNAI4, DPY19L1P1, DYM, EFNA3, EFNB3, ELAVL2, EMP3, ENO3, FBXW4P1, FBXW7, FRAS1, FRK, FRMD1, FSTL1, GCGR, GFPT2, GPR143, GPR39, HAAO, HDAC11, IL2RG, ITM2C, KANSL1L, KCNN2,
KHDRBS3, LOC642236, LRP3, LZTS3, MALL, MAST3, MCTP1, MYL12A, MYO1F, NECTIN3, NPY, NPY4R, OTUB2, PCDH17, PDE12, PMCH, PRPH, RAB40AL, ROBO3, SGCE, SLC10A1, SLC12A8, SLC2A9, SLC52A1, SLC9A5,
SLCO1C1, SOAT2, SPRY1, SPTBN2, SYT17, TAB1, TLR5, TMEM158, TNFRSF11A, TNFRSF8, TOR4A, TRMU, UPP1, VAV1, WDR33, WNT10B, ZNF532, ZNF551, ZNF682, ZNF747
